Organism: Homo sapiens
Source: Harmonizome dataset Tahoe Therapeutics Tahoe 100M Perturbation Atlas
Set type: drug perturbation
Association: gene-drug perturbation associations by differential expression of gene following drug perturbation
Measurement: gene expression by RNA-seq

Increased expression (100):
ASPH, GRAMD1B, TXNRD1, CDH11, HSP90AA1, NAMPT, COL8A1, PTGR1, SLF1, NEK7, GBE1, MFF, TNPO1, HNRNPA2B1, AGFG1, HSPD1, RNF19A, NT5C2, COL5A2, NUCKS1, CENPF, NRCAM, ELL2, RTN4, EFNA5,
ESYT2, TOP2A, SLC39A8, FNDC3B, OGA, LUC7L3, ARHGAP29, MAP3K2, GPAT3, MKI67, HIF1A, MPP2, PHIP, PRDX1, CTSC, ZNF292, PNISR, AKR1C1, BRWD3, XPO1, DISP1, BCAR3, KMT2E, SEMA3A, SLC7A11,
TNFRSF19, WDFY2, ASPM, MALT1, CHD1L, ANKRD28, PDPK1, BDNF, TBC1D8, PRKD3, USP3, PM20D1, RAB3B, ARHGAP12, SMC4, PRKACB, ANLN, SMURF1, GPRC5A, ACTR2, PJA2, DHX9, RNF145, GSK3B, MT2A,
IL1RAP, UBA6, SERPINB1, ARID4B, WWTR1, PDE4B, DCBLD2, DPY19L1, MEF2C, CENPE, SREK1, FAM13A, TRIO, SDK1, CXCL8, DIAPH3, ATP5F1B, CNTN1, GREM2, AVL9, EPHA5, ADAM17, SSH1, KIF14, KIF4A

Decreased expression (100):
CD55 FN1 HSP90B1 HSPA5 PDE3A CDH13 VIM IGFBP3 CANX ABL2 ZC3HAV1 AGAP1 HERC4 MCL1 WARS1 ADGRD1 TMSB10 P4HB ADAMTS6 PLCB1 EGR1 TPT1 DPP10 FNDC3A PCBP3
DNER ARIH1 CUX1 MAML3 SCD GFPT1 SMAD2 PDIA6 IL6 DENND1A AUTS2 NCKAP5 VCL FTH1 THSD4 RPL31 FNIP1 MTHFD1L HLA-A SMOC1 RPS6KC1 NR4A1 EEF2 RAB7A NALF1
PBX1 SQSTM1 IARS1 RBMS3 CLIP1 HDLBP SRGAP1 STEAP1B SAMD4A HDAC4 CALR PLEKHA5 DHRSX HLA-B SHANK2 SFTPA2 PDIA3 PDLIM5 HSPA9 MDM2 SEC31A STC1 CYP1B1 RASSF8 COPA
OASL NR4A3 HERPUD1 TNFAIP3 RABGEF1 S100A6 SOD2 AGTPBP1 TPM4 MAP4K4 NPAS2 ENO2 GRB10 FMNL2 EXT1 SMYD3 IGF1R INHBA LOC102724023 SH3KBP1 RAB31 ASH1L PTPRM B2M ESM1

Gene set: Carbidopa (monohydrate)_NCI-H460
Carbidopa (monohydrate) perturbation in NCI-H460 cell line (Tahoe Therapeutics)
